Gene set: Bisoprolol (hemifumarate)_Hs 766T
Species: Homo sapiens
Database: Harmonizome dataset Tahoe Therapeutics Tahoe 100M Perturbation Atlas
Description: Bisoprolol (hemifumarate) perturbation in Hs 766T cell line (Tahoe Therapeutics)
Set type: drug perturbation
Association: gene-drug perturbation associations by differential expression of gene following drug perturbation
Measurement: gene expression by RNA-seq

Increased expression (100):
- TIMP3 (TIMP metallopeptidase inhibitor 3)
- CD55 (CD55 molecule (Cromer blood group))
- FLNB (filamin B)
- IL1RAPL1 (interleukin 1 receptor accessory protein like 1)
- MTSS1 (MTSS I-BAR domain containing 1)
- LMO7 (LIM domain 7)
- PDE4D (phosphodiesterase 4D)
- DPYD (dihydropyrimidine dehydrogenase)
- FOXO1 (forkhead box O1)
- SULF1 (sulfatase 1)
- ALCAM (activated leukocyte cell adhesion molecule)
- HSPG2 (heparan sulfate proteoglycan 2)
- PDLIM5 (PDZ and LIM domain 5)
- PALM2AKAP2 (PALM2 and AKAP2 fusion)
- RASAL2 (RAS protein activator like 2)
- SULF2 (sulfatase 2)
- SLC35F3 (solute carrier family 35 member F3)
- KCNMA1 (potassium calcium-activated channel subfamily M alpha 1)
- PODXL (podocalyxin like)
- ANO1 (anoctamin 1)
- ST3GAL6 (ST3 beta-galactoside alpha-2,3-sialyltransferase 6)
- TRIO (trio Rho guanine nucleotide exchange factor)
- AHNAK (AHNAK nucleoprotein)
- PSD3 (pleckstrin and Sec7 domain containing 3)
- CDH11 (cadherin 11)
- RABGAP1L (RAB GTPase activating protein 1 like)
- PALLD (palladin, cytoskeletal associated protein)
- LAMA5 (laminin subunit alpha 5)
- BCAR3 (BCAR3 adaptor protein, NSP family member)
- DDX60L (DExD/H-box 60 like)
- BCL2L1 (BCL2 like 1)
- MECOM (MDS1 and EVI1 complex locus)
- EPB41L1 (erythrocyte membrane protein band 4.1 like 1)
- HIVEP3 (HIVEP zinc finger 3)
- DOCK5 (dedicator of cytokinesis 5)
- MSN (moesin)
- HERC4 (HECT and RLD domain containing E3 ubiquitin protein ligase 4)
- HMGA2 (high mobility group AT-hook 2)
- CDK6 (cyclin dependent kinase 6)
- KCNK1 (potassium two pore domain channel subfamily K member 1)
- CMIP (c-Maf inducing protein)
- EXT1 (exostosin glycosyltransferase 1)
- MPRIP (myosin phosphatase Rho interacting protein)
- RAI14 (retinoic acid induced 14)
- TSC22D1 (TSC22 domain family member 1)
- OSMR (oncostatin M receptor)
- EFNA5 (ephrin A5)
- SMYD3 (SET and MYND domain containing 3)
- FOXP1 (forkhead box P1)
- NCOR2 (nuclear receptor corepressor 2)
- MACF1 (microtubule actin crosslinking factor 1)
- AOPEP (aminopeptidase O (putative))
- ACTN4 (actinin alpha 4)
- PTK2 (protein tyrosine kinase 2)
- AKAP13 (A-kinase anchoring protein 13)
- ZEB1 (zinc finger E-box binding homeobox 1)
- FTH1 (ferritin heavy chain 1)
- KIAA1671 (KIAA1671)
- ZMIZ1 (zinc finger MIZ-type containing 1)
- RNF217 (ring finger protein 217)
- ADAMTS6 (ADAM metallopeptidase with thrombospondin type 1 motif 6)
- UTRN (utrophin)
- THSD4 (thrombospondin type 1 domain containing 4)
- ANKRD11 (ankyrin repeat domain 11)
- AMOTL1 (angiomotin like 1)
- DOK5 (docking protein 5)
- LAMC2 (laminin subunit gamma 2)
- TGM2 (transglutaminase 2)
- PLXNA2 (plexin A2)
- MYO10 (myosin X)
- KLF5 (KLF transcription factor 5)
- PRSS23 (serine protease 23)
- TNS3 (tensin 3)
- BLCAP (BLCAP apoptosis inducing factor)
- EIF4G3 (eukaryotic translation initiation factor 4 gamma 3)
- HSD17B2 (hydroxysteroid 17-beta dehydrogenase 2)
- FUT8 (fucosyltransferase 8)
- EXOC4 (exocyst complex component 4)
- PHLDB2 (pleckstrin homology like domain family B member 2)
- CNTNAP3 (contactin associated protein family member 3)
- NEK7 (NIMA related kinase 7)
- PLEC (plectin)
- EIF3A (eukaryotic translation initiation factor 3 subunit A)
- CSMD2 (CUB and Sushi multiple domains 2)
- ZMYND8 (zinc finger MYND-type containing 8)
- EGFR (epidermal growth factor receptor)
- ASAP2 (ArfGAP with SH3 domain, ankyrin repeat and PH domain 2)
- ITGA3 (integrin subunit alpha 3)
- LAMC1 (laminin subunit gamma 1)
- SLCO4A1 (solute carrier organic anion transporter family member 4A1)
- MBNL1 (muscleblind like splicing regulator 1)
- ABI3BP (ABI family member 3 binding protein)
- HDAC9 (histone deacetylase 9)
- DUSP4 (dual specificity phosphatase 4)
- DDAH1 (dimethylarginine dimethylaminohydrolase 1)
- GBE1 (1,4-alpha-glucan branching enzyme 1)
- EIF2AK2 (eukaryotic translation initiation factor 2 alpha kinase 2)
- EXOC6B (exocyst complex component 6B)
- GRAMD1B (GRAM domain containing 1B)
- DOCK4 (dedicator of cytokinesis 4)

Decreased expression (100):
- GAPDH (glyceraldehyde-3-phosphate dehydrogenase)
- CLU (clusterin)
- HSP90B1 (heat shock protein 90 beta family member 1)
- PTMA (prothymosin alpha)
- ANXA1 (annexin A1)
- GOLGA4 (golgin A4)
- DSTN (destrin, actin depolymerizing factor)
- SERPINE1 (serpin family E member 1)
- SPAG9 (sperm associated antigen 9)
- KTN1 (kinectin 1)
- NDRG1 (N-myc downstream regulated 1)
- IFIT2 (interferon induced protein with tetratricopeptide repeats 2)
- S100A10 (S100 calcium binding protein A10)
- TRA2A (transformer 2 alpha homolog)
- PDIA3 (protein disulfide isomerase family A member 3)
- ANLN (anillin, actin binding protein)
- KRT17 (keratin 17)
- TOP2A (DNA topoisomerase II alpha)
- TPT1 (tumor protein, translationally-controlled 1)
- NAMPT (nicotinamide phosphoribosyltransferase)
- VDAC1 (voltage dependent anion channel 1)
- CANX (calnexin)
- COPB1 (coat protein complex I subunit beta 1)
- RBPJ (recombination signal binding protein for immunoglobulin kappa J region)
- KDM3A (lysine demethylase 3A)
- ESYT2 (extended synaptotagmin 2)
- ARL6IP1 (ARL6 interacting reticulophagy regulator 1)
- ALDH3A1 (aldehyde dehydrogenase 3 family member A1)
- RLF (RLF zinc finger)
- ERO1A (endoplasmic reticulum oxidoreductase 1 alpha)
- ANXA2 (annexin A2)
- SUCO (SUN domain containing ossification factor)
- FNDC3A (fibronectin type III domain containing 3A)
- RICTOR (RPTOR independent companion of MTOR complex 2)
- PDK3 (pyruvate dehydrogenase kinase 3)
- ACBD3 (acyl-CoA binding domain containing 3)
- ZC3HAV1 (zinc finger CCCH-type containing, antiviral 1)
- EMP1 (epithelial membrane protein 1)
- TPX2 (TPX2 microtubule nucleation factor)
- PJA2 (praja ring finger ubiquitin ligase 2)
- MARCHF6 (membrane associated ring-CH-type finger 6)
- OGA (O-GlcNAcase)
- NPEPPS (aminopeptidase puromycin sensitive)
- ARRDC3 (arrestin domain containing 3)
- POLR2A (RNA polymerase II subunit A)
- CUL4B (cullin 4B)
- HSPA5 (heat shock protein family A (Hsp70) member 5)
- IRF2BP2 (interferon regulatory factor 2 binding protein 2)
- HERC3 (HECT and RLD domain containing E3 ubiquitin protein ligase 3)
- IER3 (immediate early response 3)
- NR3C1 (nuclear receptor subfamily 3 group C member 1)
- BZW2 (basic leucine zipper and W2 domains 2)
- CALR (calreticulin)
- OPTN (optineurin)
- CAPZA1 (capping actin protein of muscle Z-line subunit alpha 1)
- MORF4L2 (mortality factor 4 like 2)
- DENND4C (DENN domain containing 4C)
- SRP54 (signal recognition particle 54)
- UFM1 (ubiquitin fold modifier 1)
- LMAN1 (lectin, mannose binding 1)
- ADM (adrenomedullin)
- RIOK3 (RIO kinase 3)
- GLYAT (glycine-N-acyltransferase)
- SEPTIN7 (septin 7)
- SEC31A (SEC31 homolog A, COPII component)
- APLP2 (amyloid beta precursor like protein 2)
- ARF4 (ARF GTPase 4)
- LGALS1 (galectin 1)
- AP3S1 (adaptor related protein complex 3 subunit sigma 1)
- DPM1 (dolichyl-phosphate mannosyltransferase subunit 1, catalytic)
- SDCBP (syndecan binding protein)
- HSP90AB1 (heat shock protein 90 alpha family class B member 1)
- PABPC1 (poly(A) binding protein cytoplasmic 1)
- TNFRSF10D (TNF receptor superfamily member 10d)
- TFG (trafficking from ER to golgi regulator)
- MXI1 (MAX interactor 1, dimerization protein)
- S100A6 (S100 calcium binding protein A6)
- CKAP2 (cytoskeleton associated protein 2)
- PDIA6 (protein disulfide isomerase family A member 6)
- RBM3 (RNA binding motif protein 3)
- COLEC11 (collectin subfamily member 11)
- CALM2 (calmodulin 2)
- PHF21A (PHD finger protein 21A)
- YBX1 (Y-box binding protein 1)
- CENPF (centromere protein F)
- INSIG2 (insulin induced gene 2)
- MINDY2 (MINDY lysine 48 deubiquitinase 2)
- VCL (vinculin)
- TXNIP (thioredoxin interacting protein)
- REV3L (REV3 like, DNA directed polymerase zeta catalytic subunit)
- FHIP1A (FHF complex subunit HOOK interacting protein 1A)
- PNISR (PNN interacting serine and arginine rich protein)
- RNMT (RNA guanine-7 methyltransferase)
- TAX1BP1 (Tax1 binding protein 1)
- RNF145 (ring finger protein 145)
- MEF2A (myocyte enhancer factor 2A)
- TMEM263 (transmembrane protein 263)
- MBNL2 (muscleblind like splicing regulator 2)
- TMEM165 (transmembrane protein 165)
- PLEKHA1 (pleckstrin homology domain containing A1)
